# ABHD17B

Organism: Homo sapiens
Source: CM4AI KOLF21J CRISPRi Gene Perturbation Atlas, Harmonizome

Up-regulated genes (253):
C11orf16, ALDH3B1, UPK1B, CYB561D2, HORMAD1, LONRF3, EVPL, CACNG1, POU5F1, BDKRB1, GALR2, LRRIQ4, RNASE6, RBM26, KHDC3L, PRMT3, MTNR1B, EIF3CL, MEIOB, KLK7, CD86, LIX1, TMEM156, ADGRL4, SMIM22,
PAGE4, GATA3, S100B, RNF43, RSPH10B, ITGB3, TRH, PRKAR1A, IDI2, C4BPA, MESP1, TRMO, LMNTD2, RAD51AP2, MAP1LC3C, PTGER1, NCCRP1, SFN, CCR6, JAK2, SLC25A1, SMIM47, DAO, LRRC63, CCDC107,
LRG1, SERPIND1, GAPDHS, HTR1A, OSBPL7, SLC36A2, SHISA8, MOV10L1, DUSP26, CAMK2A, GCSAML, HSH2D, HBA1, KRT23, MB, PKD2L1, MAP6D1, FNDC9, WDR90, TRIM5, ISM2, C3orf85, SPATA31F1, STX1A, HNRNPH3,
C1QL2, EMX2, DYNC1H1, CFAP299, FADS6, DYSF, XCR1, RAB8B, CSAG1, TACSTD2, TOMM20L, LEPROTL1, HTR1B, KLK4, CSNK2A3, ZMYND15, HTR3C, MAP3K6, CARD6, ASPG, ABCD3, DMAC1, KCNJ8, SDR9C7, UROC1,
GGH, C7, H2AC1, CD22, CHODL, RUNX2, NLRC3, VPS13C, SNX16, OR9Q1, BCAS1, ASB10, NTRK1, LRRC31, KIF2A, SFRP4, NR4A2, SACK1A, CEBPE, PLEK2, SMIM31, SPEF1, PASD1, CLRN2, EGFLAM,
FAM181B, UBQLNL, PCDHGA1, ZFHX2, ACKR2, ANXA10, HSD3B7, GP1BB, FAM186A, NSF, GRAP2, EIF3J, COL17A1, HP1BP3, RAD21, TEX13C, NAMPT, ARAP1, GDF7, PFN4, OR56B2, C1QTNF9, CLEC20A, VIT, KCTD4,
TRIM74, MATCAP2, SLC22A25, KCNS2, CYP26C1, ADAM18, MDFIC2, DMRTC1, SLC35G6, SMAD6, CAPS, RIIAD1, MBOAT4, LRSAM1, CARNS1, RIPPLY3, NPAP1, ALOX12, CNTN5, TMDD1, GGT7, GABRR3, PON1, GSTM2, ZNF620,
PGM5, KCNJ4, OSR2, C22orf42, MYEOV, TSSK4, FAM228A, LHX5, S100P, MYH13, PLPP4, PPP1R27, KCNA6, VPS16, NOB1, FAM194C, DNAJC5B, GDA, CXCR4, PTH, PENK, IRF4, PROP1, C15orf62, HPSE,
ZEB2, TMEM225B, NPNT, C8orf48, MIA, CARMIL3, A2M, H3-5, GLRB, CDC42, ACTR3C, ALDOB, CCR10, LTC4S, VMO1, HOXA7, MMUT, CFHR3, SLCO1C1, GANAB, SLC5A1, ATF6B, HLX, NXPH4, SEPTIN12,
C2CD4A, SNN, FAM153A, NANOS3, FLOT1, RGS11, BOD1, ROM1, ETV2, TREML2, ACIN1, PTGDR, PCDHGA7, MEIS1, LRRC73, SLC6A2, GALNT15, HAPLN2, BHLHE40, CAPN14, EPHA10, EPPIN, TEX53, PDK4, WDR87,
CFHR4, TEX29, GPR75
